Organism: Mus musculus
Source: Enrichr library RNAseq Automatic GEO Signatures Mouse
Set type: genes differentially expressed between conditions of a GEO RNA-seq study

Up-regulated or higher (250):
Abcc3, Abhd12, Acp2, Adgre1, Adgrg4, Adnp, Agpat3, Agtrap, Akr1c13, Aldh2, Alox5, Aoah, Ap1b1, Ap2a2, Apoe, Arhgap19, Arl11, Arsg, Atp13a2, B3galnt1, B4galt6, Bmp2, C1qa, C1qb, C1qc,
C1rl, C3ar1, C5ar1, C6, Camk1, Cbr2, Ccl12, Ccl6, Ccl8, Cd163, Cd209f, Cd22, Cd300ld4, Cd300ld5, Cd4, Cd5l, Cd68, Cd79b, Cd93, Cela1, Cfh, Chp2, Clec4a1, Cln6, Cmklr1,
Cndp2, CR936839.1, Csf1r, Ctla2b, Ctsb, Ctsc, Ctsd, Ctsl, Cxcr3, Dab2, Ddx60, Dennd1a, Dhrs3, Dse, Ednrb, Eef2k, Ehd4, Enpp1, Epb41l1, Eps15, Etv1, Etv5, Exoc3, F13a1, Fads1,
Fam234a, Fcgr1, Fcgr2b, Fcgr3, Fcgr4, Fcgrt, Fchsd2, Fcna, Fcrl2, Fez2, Fkbp15, Fli1, Folr2, Frmd4b, Gab3, Galc, Gas6, Gas7, Gbgt1, Gdpd1, Gltp, Glul, Gm10221, Gm19680, Gna12,
Gnpda1, Gns, Gpr160, Gpr34, Gprc5c, Gpt2, Grn, Gstm1, Hacd4, Hexa, Hfe, Hmox1, Hnmt, Hpse, Hs1bp3, Idua, Ifi47, Ifit2, Ifit3, Igfbp4, Ighm, Il10, Il10rb, Il18bp, Inpp4b,
Itga9, Itm2b, Itsn1, Kcnk13, Mpp1, Kif3a, Lamp1, Laptm5, Lbh, Lgals3bp, Lgmn, Lrrc61, Ly9, Lyve1, Maf, Mafb, Man1c1, Mrc1, Ms4a6b, Ms4a6c, Ms4a6d, Ms4a7, Msr1, Mtus1, Nacc2,
Ncoa4, Nfxl1, Nlrc3, Npl, Cnp, Nrp1, Nxpe1-ps, Nxpe5, Ophn1, Osbpl11, P2rx4, P2rx7, P2ry12, P2ry13, P2ry6, Pctp, Pdgfc, Pf4, Pgap6, Pigz, Pla2g15, Pltp, Pou2f2, Prune2, Ptgs1,
Rab11fip5, Rab3il1, Rasgef1b, Rgl1, Rhoh, Rnase4, Rpl30-ps1, Rxra, S1pr1, Scamp2, Scamp5, Sdc3, Selenbp1, Selenop, Septin8, Serinc3, Serpinb6a, Spic, Sesn1, Sgsh, Siae, Siglec1, Sirpa, Slc11a1, Slc12a7,
Slc13a3, Slc16a7, Slc25a10, Slc28a2, Slc2a9, Slc38a12, Slc40a1, Slc43a2, Slc45a4, Slc46a3, Slc48a1, Slc7a7, Slc7a8, Slc9a9, Slco2b1, Smagp, Snx2, Snx5, Snx6, Sorbs3, Sord, St6gal1, Stab1, Stard8, Syngr1,
Tbc1d14, Tbc1d9b, Tcn2, Tgtp2, Tlr1, Tmem106a, Tmem229b, Tmem86a, Tnfsfm13, Tpcn1, Tpp1, Trem2, Trf, Twf1, Ulk2, Unc93b1, Vipas39, Vps33a, Vwa5a, Wdr11, Wdr41, Wfdc17, Wwp1, Xylt2, Zdhhc14

Down-regulated or lower (250):
Dpp4, Flrt3, Gfpt2, Zbtb18, Tamalin, Nr4a3, Nectin1, Tnfaip6, Unc119b, Elovl5, Cdh1, Pgf, Serpinb6b, Slco4a1, Flt3, Tspan2, Cd9, Gpr141, Cd200, Stat5a, Mmp3, Fyn, Pvr, Errfi1, Dock5,
Plcb4, Ddr1, Adora2a, H2-Eb2, LHFP, Arl5c, Mgl2, Plp2rt, Gramd4, Trim11, Avpi1, Tnip3, Col16a1, Pdgfrl, Klrd1, Plscr1, Paxbp1, Lum, Kcne4, Ptn, Ddit3, Ccnl2, Pmaip1, Stk38l, Rnd1,
Btla, Pxdc1, Cish, H2-DMb2, H2az1, Prpf39, Eln, Taf1d, F10, Srgap3, Gpr55, Gpr171, Sdc1, Agpat4, Cacnb3, Vmp1, Amz1, Csf2rb, Dot1l, Uck2, Tnfsf4, Ramp3, Zbtb46, Ccser1, Cd209c,
Gem, Spata13, Zfas1, Ifrd1, Sec11c, Glipr2, Gcnt2, Fkbp7, H2-Eb1, Rcn1, Spint1, Map3k14, Cks2, Amd-ps4, Cox17, Mreg, Gpr68, Uap1, Tjp2, Crebzf, Gm9795, Col5a2, Mfap4, Haao, Plekha5,
Ero1b, Napsa, Clec3b, Scd3, Nod2, Tspan13, Has1, Hnrnph1, H2-Ob, Fst, Plagl1, Klri1, F3, Sema7a, Plat, Or2y7, Siglecg, Hmgn3, 4930523C07Rik, Ccl5, Islr, Cldn1, Rarres1, Adamts1, Procr,
Kit, Sub1, Col7a1, Il6, Slfn4, Clcf1, H2-Ab1, Ackr3, Gm13135, Dennd3, Lilrb4a, Gsr, RP23-9C19.1, Ccl17, Nr4a2, Ass1, Hr, Traf1, Dna2, Ezr, Cytip, Gm15501, Scin, Mical1, Bcl2a1a,
Il1r2, Klrk1, Cd244a, Mcemp1, Postn, Cd300lf, Ccl11, Adcy6, Tspan33, Alpk2, Net1, Itm2a, Malt1, Bhlhe40, Pdcd1lg2, Ifi205, Ear6, Gprc5a, H2-Q6, E2f2, Cd80, Acap1, H2-Aa, Rnf122, Phlpp1,
Htr7, Tes, Gpr132, P2ry10, Rhof, H2-DMb1, S100a4, F11r, P2rx5, Dcstamp, Klri2, Hip1r, Dynlt1c, Ffar2, Mthfd2, Cd24a, Bcl2a1d, Ly6c2, Serpinf1, Cthrc1, Slc2a6, Ccl22, Tmem120b, Ctsk, Ccr7,
Ptx3, Rsrp1, Dnah2, Lilrb4b, Ffar4, Ypel4, Socs2, H2-Oa, Samsn1, Ly6i, Plet1, Rpl17-ps8, Cenpa, Stap1, Irak2, Jak2, Ppic, Prkcg, Tmem39a, Htra1, Slc1a5, Atp8b2, Met, Bri3bp, H2-Q10,
Col27a1, Map4k2, Ocstamp, Hnrnpdl, Ppm1j, Kynu, Slc7a1, Itpr3, Tagap1, Cd209a, AC152063.15, Klrb1b, Rab11fip1, Rab44, C1qtnf3, Donson, Hepacam2, Wnt11, Vdr, Coxfa4l3, Gfod1, Grk3, Ctnnd2, Dennd4a, Il4i1

Set: Cd301B F4 80 Beds GSE105789 1
Study: GSE105789
